Organism: Homo sapiens
Source: Harmonizome dataset CM4AI KOLF21J CRISPRi Gene Perturbation Atlas
Set type: gene perturbation
Association: gene-gene perturbation associations by differential expression of gene A following perturbation of gene B
Measurement: gene expression by RNA-seq

Increased expression (236):
PLGLB1, GAL3ST2, CAMK2B, CD34, ENTPD3, SLC10A5, NWD2, PRODH2, VN1R1, PNLIPRP1, NLRP7, GSC, ACKR3, SHOX, ARHGDIG, NGB, BBS5, SPDYE16, CSNK2A2IP, NLRC3, CCR9, WT1, GPR33, GPAT3, BCL2L15,
ADAMTSL4-AS2, ADAD2, HIGD2B, LCN10, GRIN3B, SPMIP8, GUCY2F, PDE6C, STRA8, OR2A25, FHL5, MYCT1, SLC6A18, FOLR1, GJA9, TNFRSF4, MS4A6E, PTGFR, TAS2R5, SLC22A10, TSSK4, FGF21, PAX8, MAGEA8, ADRB2,
BRINP3, AADACL4, TM4SF1, MYBPC3, DSG3, NXPH3, SCGB3A1, NANOS2, TREM2, SLC26A4, TUBB1, SLC26A1, LIPN, SLC16A11, PLCH2, ARHGAP36, FFAR4, OR56B2, ANGPTL8, TLE7, PROP1, CLDN16, PNLIPRP3, RHCG, DUSP8,
GJD2, PDF, ALPG, GGTA1, CIMIP4, LY6S, SPEGNB, LOC124902436, TMEM238L, GLYATL1B, CFAP157, BNIP5, CCN5, SMLR1, FOXC2, GRAP, TLR5, OR8D4, KCNG2, LGSN, NXPE2, NXPE1, PCDHB11, TLE6, NKX2-6,
MS4A13, PCK1, SPATA22, OR51M1, SYT15, MS4A3, CCDC42, MOV10L1, PXDC1, TAS1R2, ALG10B, FOXD1, OR14A16, C18orf63, EFCAB3, HCRT, GRK1, BTNL2, DPRX, CXCR6, NANOGNB, NOX3, SUPT20HL2, STRC, MLC1,
SLC7A4, FCN1, CEACAM16, PCDHGB5, PCDHGB1, FNDC8, LRRC43, ABCG8, CYP1A1, TAF7L, CDH19, MOG, MOS, DCN, OR13G1, SLC25A34, TYR, IL18RAP, NPY2R, TTC24, CA5A, PENK, DRD5, LYL1, VWA7,
CYP26B1, LRRK2, KLK11, VSTM1, IP6K3, NT5C1B, SMPD3, LGALS4, ICAM2, NPIPA8, NPR3, SPINK14, CD226, VPREB3, MISP, PRSS21, FAM161B, HBZ, MUC22, LEP, MMP20, SPACA3, JCHAIN, COPZ2, ASCL3,
NELFA, GRP, KCNE2, SYTL4, SCTR, ARGFX, CELA1, LPO, TGM1, UBA7, SHD, FAM76B, FSD1L, AGAP5, MTMR4, INPP4A, FUS, TMC8, TMEM196, RARS2, TOP2A, PNMA8B, ANO3, TAFA2, SMOC2,
IGSF21, CD151, H4C3, SUMF1, CSRP1, ZER1, KDM4C, SRRM3, GEMIN8, UBALD2, CCDC124, ADCY4, ZNF703, SLC35A3, CD99L2, SLC25A1, KMT2D, LKAAEAR1, FPGS, MAGEH1, DCAF17, TMEM94, TP73, CA2, GTF3C5,
CCDC77, WHRN, ARHGAP35, PDGFB, TUBGCP3, DHCR24, PRSS35, ZNF71, ACHE, H2AC11, SNTB1

Decreased expression (102):
MAFF MYORG SMPDL3A BSPRY SPMIP11 DPPA3 KYNU BRICD5 NT5E ADH6 SLC4A9 RDH16 KCNIP3 RGPD1 HERPUD1 PLPPR4 CCN3 PCDHGC3 CELA2A TMEM179 NPFF ZDHHC16 HORMAD2 C8orf48 TMIGD3
C6orf163 CTSO LAIR1 CLEC4D EFCAB8 RASGRP3 B4GALNT1 GSTT2B EPHA3 CCNA1 PSMB3 TEX29 RHBDL1 CCDC159 MTERF2 EMX1 FANCD2OS SH3RF1 SYTL1 CREBL2 CEP19 DDB2 CDK19 TRIL SSR4
POGLUT3 TPGS2 SPMIP4 TLE1 TM2D2 GINS3 STOX2 RHOU PRR19 SGCE CCNG1 BOD1 GRM3 ARHGEF15 UTP4 SORD NSA2 RPSA COL23A1 DNAJC18 TMEM151B DPEP3 DHX35 NDC1 XKR6
BBS9 NAV2 PCBP1 MPZL3 GRSF1 DIPK1B CISH GDF3 MAP1LC3B2 CRYGB STAR INO80 CCNB2 CDC16 PLEKHA3 PIP4P2 CHML DARS2 OCLN RANBP6 CSDE1 CCNK RNPC3 RNF207 TOX4
APOOL ARPC3

Gene list: NFATC3
nuclear factor of activated T-cells, cytoplasmic, calcineurin-dependent 3. The product of this gene is a member of the nuclear factors of activated T cells DNA-binding transcription complex. This complex consists of at least two components: a preexisting cytosolic component that translocates to the nucleus upon T cell receptor (TCR) stimulation and an inducible nuclear component. Other members of this family participate to form this complex also. The product of this gene plays a role in the regulation of gene expression in T cells and immature thymocytes. Several transcript variants encoding distinct isoforms have been identified for this gene. [provided by RefSeq, Nov 2010] (NCBI Entrez Gene Database, 4775)
